# GSE210682 0 V 3 METHADONE HUMAN

Organism: Homo sapiens
Source: Enrichr library RummaGEO DrugPerturbations 2025
Set type: genes differentially expressed after treatment with a drug or compound
Resource: https://rummageo.com/

Up-regulated or higher (903):
HCN1, RNF157, ZNF311, KCNMA1, NKRF, ARRB1, CAMKV, SERPINI1, TMEM196, COCH, EHD3, BCL7A, RBFOX2, NSD3, RNF180, DNAJC5, CHGB, CELF5, PLCB2, ASPHD2, VSTM2A, NPM2, TLE5, LRFN2, MGAT5B,
MTMR6, ZNF229, TRAPPC14, RTN1, ZNF783, DBX2, MAPK9, KCNK2, EEF1A2, PCP4L1, LRRTM1, EIPR1, SHC4, SPNS2, LIN7B, GPR85, C22orf42, NOVA1, CEND1, NPIPB6, RGMA, ULK2, NDRG3, ERC2, ZNF554,
FBXO27, JAKMIP1, TMEM145, ACOT7, B4GALNT1, SOBP, NOL4, VPS8, MLC1, S100B, RGS6, VDAC3, TAFA1, ACVR2A, KSR1, TMEM35A, SPHKAP, OLFM2, LUZP2, ZNF540, NT5M, YPEL4, GUCY1B1, MARCHF9, NANOS3,
ANKS1B, WDR37, ASAH1, SCN1A, DCLK2, CFH, FGD1, ABCB9, FAM171A1, SV2C, RPL9, SPIRE2, PLXDC1, ZNF177, NBPF26, CABLES2, TSPAN5, TRIM3, RBFOX3, PRG2, RGPD8, DUSP28, ASXL3, ANO5, TF,
FGD5, GABRG3, DNM1, SLC8A3, MAN2A2, KCNH2, ATP6V1A, CAMK2B, ACTN2, SMIM8, KIFAP3, SPEG, SH2D5, ANKRD12, GRK5, MTSS1, ST3GAL5, SNX32, NPAS4, PTCHD4, SLC1A1, ETNK2, CCDC163, TERF2IP, ZNF471,
ARHGEF7, APLP1, KLC1, ZNF23, HS3ST1, CGREF1, BRSK1, FMO5, SLITRK4, GDAP1L1, GABRG2, PXK, PRRT4, EFNA3, CCDC92, SEZ6, MAP7D2, TVP23A, ARG2, TBC1D24, UBE2QL1, FAM171B, OXCT1, KCNC4, FAM78B,
TMCC2, SYNDIG1, RAP1GAP, SLC18A3, GNPTAB, BTN3A1, ST8SIA3, PRKACB, AGAP2, ZNF835, PPFIA3, SCG2, HS6ST2, MOGAT3, INA, KLF4, SNPH, TATDN2, RASGEF1A, NUDT10, RAB3A, EPHA6, UCHL1, ENHO, VSTM2B,
PCDHA2, MRAS, CAMK2N2, ASIC2, TM2D3, RNF187, VPS33B, DZIP1, DENND4B, KCTD13, ZBTB46, HIVEP3, PPFIA2, SIDT1, AK5, FBXL15, FOXD3, ENO2, CHMP7, HPCA, FAM120B, KCTD7, NREP, IDS, ZCCHC18,
RABIF, SST, PHF2, EPS15, PPP1R16B, CYGB, CD247, CABYR, SUSD4, PCDH11Y, ZFP28, MMP24, SLC12A5, SYNDIG1L, STXBP6, MOAP1, FAM241B, CHRNA4, ARHGEF9, PTGER4, GRIN2B, CHRM2, NAP1L2, ATP6V1C1, CLEC2L,
GNAZ, DKK3, OLFM1, CACNB1, SPTSSB, SYT15B, MAGED4B, PLPPR4, ATAT1, POU6F1, SGIP1, RNF19B, CERS6, CDH22, B3GNT4, SHROOM2, DAGLA, ARHGEF11, PPFIA4, GRIN2D, FAM131B, PHYHIP, PLCXD1, YWHAH, HOXD1,
AKR1C2, OPTN, SHANK2, RELL2, NAGPA, RHOB, IGLON5, GIT1, MAB21L2, ARMCX5-GPRASP2, NAP1L5, BLOC1S6, KIAA0930, PRCD, CCDC85A, ATP6V1E2, ACHE, CELF4, HCN3, NAP1L3, ERICH3, FCHSD2, BIN1, BRME1, IP6K2,
COLEC11, CALM3, KCNN1, NGRN, FUT1, MRFAP1L1, KCNK9, SLC25A42, BCL11B, TMEM151B, EPHA8, SLC35C1, PRMT2, VWCE, FAM228B, ZXDA, PAX8, ZNF324, PXDC1, ZNF74, MAPK8IP2, SMAP2, GDPD5, GPR173, RAB15,
MFSD6, TLE2, NRXN1, TSPYL4, IRAK3, SLC32A1, CCL2, COXFA4L2, GPM6A, SPTBN2, KCNH4, MYT1L, NKIRAS1, RIMKLA, SYNGR1, PPP1R11, RGPD2, GNG4, CYTH1, TBC1D3K, GALNTL6, PDIK1L, PODXL2, SBK1, RUNDC3A,
TSHZ2, GGTLC3, BMERB1, CD8A, DAB2IP, PORCN, GFY, SCN3B, GBX1, DEPP1, SERF1B, PGBD1, PLCB4, CTIF, POU5F1, TAFA5, PRKCB, APBA1, CACNB4, GLRA3, CAMK2N1, KIAA0513, PLCXD3, GALNT9, B3GALNT1,
SLC8A2, NCS1, DLK2, PPM1K, RRP7A, FRRS1L, SMARCD3, SMIM29, SCML4, PCDH10, RALGPS1, ACSL6, SPTBN4, STX1A, SNCB, ARHGDIG, SNRPN, AMER3, ACTL6B, SMIM38, PLEKHO1, SLC1A3, STX12, PDE4A, UNC79,
MAP4K5, SLC1A6, B3GALT2, CKMT1B, APBA2, FUT9, DTNBP1, NDUFAF5, SLITRK3, CTXN2, ZC3H8, GOLGA6L10, CCDC3, MCF2L2, ZDHHC11B, NUTM2B, KIF26B, RAP1GDS1, KCNK3, PFKFB3, JPH4, SPINT1, VPS45, PLPPR1, G0S2,
ZNF559, ENTPD6, NSG2, KHDRBS2, ANKRD30B, PSMC6, CLEC4F, CNKSR1, SCG3, PRKCZ, DACT1, MVD, ADCY7, RTN2, SH2D7, CALY, ASGR1, PRKAG2, VPS36, SEPTIN3, TRNP1, SKOR2, ZNRF1, MAST2, PITPNC1,
ST6GAL1, MTCL3, FGF13, CKMT1A, ZNF350, SYCP2, RUSC2, SPMIP1, ZNF470-DT, ADRA1B, KCP, BASP1, LRRC3, CEBPA, NALF2, GABRA2, CHL1, ABLIM2, PACSIN1, SYT7, ADORA1, NPIPB2, COX20, PYGO1, HPCAL4,
SVOP, THRA, TMEM63B, MACO1, CADM4, ALAD, RALGDS, KCNIP1, NAT16, ADGRA1, RPS6KL1, RNF220, KCNH5, HOXD3, TCERG1L, NAIP, FRAT1, STX1B, NRSN1, BRINP3, LRRC37A2, TRIB2, ZNF667, ZNF596, DNM3,
MECOM, CASK, TMEM127, ESYT3, SHISA7, ELAVL3, KCNA6, DUSP7, LMO4, ZNF736, PLD5, TBC1D25, RAB9B, PGAP4, INSYN1, PSD2, CARMIL2, NEFL, NT5C1A, MAX, GPR22, CCSER1, WNT7A, SGSM1, LRRC37A3,
POMZP3, RANBP3L, EML6, PITPNM2, MVB12B, FKBP1B, CMIP, MYO5A, PTDSS1, KBTBD11, MATCAP1, VPS26B, HLA-DRB1, CDKL5, ASAH2B, TBC1D8, GSTM3, CCDC32, ASB8, PMS2, ANKDD1A, CACNA1C, KCNS2, TBC1D12, HS6ST1,
ZNF585B, ZSWIM3, DTX1, SH2D3C, NXPH4, GALNT8, CD207, NPIPB15, SEPTIN5, GABBR1, IP6K1, SRD5A1, ASIC1, ZNF502, RAPGEFL1, RALYL, VMA22, DEAF1, TMEM191B, ADRA2A, ZNF283, SATL1, SH3GL3, OPRL1, TRIM68,
GPR27, NPY2R, CACNG4, RIOK1, VWC2, GABRA5, ZNF527, RFK, PITHD1, ATCAY, SPATA6L, ZCCHC12, TECTB, NCOA3, ZFYVE9, CPLX2, PPP2R2B, CNTNAP4, TMEM151A, CAPN14, DCLK3, MMD, CENPVL1, SLC9A5, GRM7,
NDP, SCAMP5, LRRC7, TUBE1, CACNA1B, TUSC2, ABCB6, BEX2, SYT16, FAM161B, LZTS3, LAMB3, TUBB2B, UNC119, SCD5, GLS2, OR2W3, SERF1A, GNAI1, PURG, CPEB3, PLA2G4C, FXYD7, PCSK7, ASPHD1,
ADCK2, SEC11C, TBC1D30, HCN2, GABRB3, CLASP1, ZNF518B, JAKMIP2, ZNF829, HPCAL1, TMEM266, CACNG2, ZFYVE27, PNMA6F, TBC1D3G, EPC1, AFTPH, STMN4, BID, THY1, ABLIM3, CTNNA2, RIMBP3B, PNMA8A, LRRC17,
DTNB, ARL8A, GATM, PKIA, FAIM2, JPH3, CPNE7, TSPAN7, GSK3A, CDK5R1, TSC22D1, DDX25, PPP2R2C, TMEM191C, SERP2, PLPPR2, GPRIN1, NEUROD2, SENP5, DNAJA4, TCEAL2, EPHA10, CDK5R2, ATMIN, NEURL1,
KCNJ11, HAPLN2, KLHL13, RHOV, PRKAR2B, BIVM, GRM2, RAB33A, HOXD8, RFPL2, SLC30A3, EPCAM, BEND6, KHK, RNF144A, PPP2R5B, SYP, TTC32, PNMA8B, BTBD10, B3GAT1, CHRD, FBLIM1, RIMBP2, NAPB,
HBD, RCAN2, HMX2, FAM133A, FAXC, PPP2R2D, CCDC92B, LLGL1, MAPK4, C1orf52, PIP4P1, PGAM4, SYNGR3, PDZD4, LRFN5, BEND5, AQP11, RGS7, MESP1, FNDC4, CSPG5, ZNF605, CHGA, MYC, FNBP1,
PIK3R2, KLK10, ZNF821, LYSMD2, ANKRD46, GLRA2, SCG5, SEMA7A, ANKRD55, VSTM2L, BUB1B-PAK6, STXBP5, SOWAHA, NRL, SLC37A1, FAM184B, CSMD3, TMEM179, CGN, ZNF285, AASDHPPT, C17orf100, MARCHF4, C2orf72, CELF6,
RAPGEF4, GSTT2B, PHLDA3, DOK4, PARP6, BEGAIN, SLC22A4, EVL, HMX3, RETREG2, GFOD2, JAKMIP3, ABCA5, PELI3, STOML1, ZNF641, TAFA2, OTUD7A, DUSP4, KCNQ2, KLHL2, HOOK2, SLC30A4, CCDC184, TLE6,
VWC2L, RUSC1, FBXO25, SYT13, PLXNA4, SMTNL2, SEPTIN14, TTC3, ZNF248, DIRAS1, IQSEC3, C2orf80, P2RX5, H2AJ, TNS1, DMTN, RHOXF1, RUNDC3B, GRIPAP1, NBPF1, SLITRK2, DSCAML1, DACT3, MAPRE3, CLCN4,
RUBCN, EPHB6, SDC3, COA7, RWDD2A, GRIN2C, PNOC, VSNL1, ARHGAP23, CHST10, BLCAP, TAOK3, GGT7, TMEM229B, FRMD5, ADCY1, GPR26, ST3GAL6, GNAO1, NIM1K, TMEM268, PLPPR5, FRMD4A, TMEM44, LHFPL1,
UBASH3B, PNMA5, PCDHA12, SEMA4A, KIF3C, SSTR1, INKA1, ATXN7L3, GNAL, AMIGO1, ATP9A, AKR1C1, FBXO41, DOC2B, CLTB, PMP2, HOXA3, HECW1, INPP1, ATXN7L2, N4BP2L1, BCAN, FGD3, SH2B2, KLHL18,
B4GALNT3, CNKSR3, ITPK1, HCN4, AJAP1, NPTXR, TRIM7, TUBB2A, PPP1R9B, NRXN2, EML5, REEP1, SNAP25, COX18, LHFPL3, NSF, MYCBP2, RAB27B, TMEM271, CSRNP2, CNRIP1, HMOX2, NALCN, GFOD1, ASIC4,
TTC9B, SH3GL2, ZNF568, STAT5A, PAFAH1B3, CLVS1, PLPP6, SLCO5A1, TMEFF2, DOCK4, SRRM3, BTBD8, THSD1, FYRD1, TGM1, CCNI, PLPP4, NMRK1, PDXP, MLYCD, SRC, ASTL, APBB1, ELFN2, PARP8,
HTR4, INPP4A, NKX6-3, TFAP2E, OPRM1, DISP2, PIAS4, TRIM9, PEX5, MCF2, PCDHA9, MPP3, KANK3, MICAL3, SIRT2, GRIA3, TRIM54, STMN3, CARMIL3, SYT12, PIP4K2B, NOTCH2NLR, BEAN1, GABBR2, CENPVL2,
SLC25A4, MPPED2, ZNF30

Down-regulated or lower (953):
A2M, AAGAB, AASS, ABCA13, ABCC1, ABCC4, ABCG1, ABHD14B, ABHD15, ABHD6, ACAA2, ACACB, ACBD7, ACP6, ACSF2, ACSS3, ACTN1, ACVR1, ADAM9, ADAMTS1, ADAMTS12, ADAMTS3, ADAMTS6, ADAMTS8, ADD3,
ADGRA3, ADGRV1, ADHFE1, ADPGK, AGA, AGBL4, AHCTF1, AHCYL1, AHCYL2, AJUBA, AK8, AKNA, AKR1B10, AKR7A2, ALDH18A1, ALDH7A1, ALDH9A1, ALG2, ALOX15, ALPK2, ALPL, AMOT, ANLN, ANO1, ANO6,
ANP32B, ANTXR1, ANXA11, ANXA2R, ANXA3, ANXA5, ANXA6, ANXA7, AP3B1, APEH, APH1B, APOL2, ARHGAP29, ARK2N, ARL13B, ARL4A, ARSD, ARX, ASL, ASS1, ATE1, ATF6, ATF6B, ATF7, ATP10A,
ATP11B, ATP11C, ATP6V1C2, ATRAID, ATXN1L, AXIN2, AXL, B3GALNT2, B4GALT1, B9D1, BACE2, BAIAP2L1, BAMBI, BBS1, BBS9, BCKDHB, BCL2L11, BDH2, BMF, BMP7, BSX, BTG3, BTN2A2, BUB1B, C19orf81,
C1GALT1, C1orf115, C1orf226, C1RL, C4B, C4B_2, CA4, CALB1, CALCOCO2, CALR, CALU, CAPNS1, CASP6, CASP7, CAVIN1, CAVIN2, CCDC138, CCDC160, CCDC47, CCDC80, CCN3, CCND2, CCPG1, CD151, CD36,
CD44, CD55, CD63, CD72, CD9, CDC14A, CDC42EP5, CDCA7L, CDH2, CDON, CELSR1, CEP128, CEP152, CEP43, CEP83, CERS2, CETN2, CFAP263, CFAP53, CFAP61, CFAP69, CFAP73, CFI, CGNL1, CHAF1A,
CHD1L, CHST14, CHTF8, CLDN1, CLINT1, CLMN, CLYBL, CMTM6, CMTM8, CNN2, CNN3, CNTNAP2, COG2, COG4, COG6, COL11A1, COL21A1, COL2A1, COL4A5, COL4A6, COLEC12, COMT, COPB1, COPB2, CPA1,
CPNE2, CPT2, CRABP2, CRB2, CREB3L2, CROT, CRTAP, CRYBG3, CRYZ, CSRNP1, CTBS, CTDSP2, CTNNAL1, CTSB, CTSC, CTSL, CYB5R5, CYBRD1, CYFIP1, CYP1B1, CYP39A1, CYSTM1, CYYR1, DARS2, DCAF5,
DCDC1, DDIT4L, DDN, DDR2, DDX60, DENND2B, DERA, DFFA, DHFR, DHX32, DHX40, DIAPH2, DIAPH3, DISP1, DLG1, DLX1, DLX5, DLX6, DMRT3, DMRTA1, DNAH12, DNAJC1, DNAJC5, DNALI1, DNASE1L1,
DNMBP, DNPEP, DOCK1, DOCK5, DPY19L1, DSC3, DSG2, DSN1, DTWD2, DYNC2H1, E2F7, E2F8, ECEL1, EDAR, EFCAB11, EFHC1, EIF3A, EIF4EBP3, EIF5A2, ELMOD2, ELOF1, ELOVL5, EMC2, EML1, EMX2,
ENO1, ENO3, ENOSF1, ENPEP, ENPP2, EOMES, EPB41L4A, EPHX2, ERBB2, ERC2, ERCC6L, ERGIC1, ERLIN1, ERLIN2, ERLN, ERMAP, ERMP1, ERP44, ESYT1, ETV5, EVC, EXT1, EYA2, EYA4, EZR,
F11R, F3, FAH, FAM111A, FAM117A, FAM13A, FAM227B, FAM47E-STBD1, FARP2, FBLN1, FBN1, FBN2, FBXL4, FEZF1, FEZF2, FGFR2, FLNA, FLNC, FLRT3, FMO4, FNDC3B, FOSL2, FOXL1, FOXO1, FREM1,
FREM2, FRMD6, FRRS1, FSTL1, FUCA1, FYB2, FZD4, FZD6, FZD9, GADD45B, GALC, GALM, GALNT10, GALNT12, GALNT5, GANAB, GCNT1, GDAP2, GDF10, GDF5, GDF7, GGCX, GHR, GINS4, GJA1,
GJB2, GK, GLB1, GLB1L, GLI1, GLI3, GLIS3, GLMN, GLMP, GLUL, GLYAT, GMCL1, GMNN, GMPS, GNRH1, GNS, GOLIM4, GPC4, GPC6, GPR143, GPR63, GPRC5A, GPX8, GRAMD1C, GRAMD2A,
GRM8, GRN, GRSF1, GSG1, GSR, GSTA2, GSTM1, GSTM2, GSTP1, GTF2H2, GUCY2F, GULP1, GXYLT2, GYS1, H2BC11, H3C7, H6PD, HADH, HADHA, HADHB, HBP1, HDAC9, HDLBP, HEBP1, HECA,
HEG1, HELLS, HELT, HEXB, HHEX, HIBADH, HLA-DRB3, HMGN5, HNRNPA2B1, HNRNPF, HNRNPU, HOMER2, HOOK2, HPS3, HS2ST1, HSD17B8, HSP90B1, HSPA9, HSPG2, HTR1E, HTRA1, HYDIN, IARS1, IARS2, ICMT,
IDE, IDH2, IFI35, IFIT1, IFITM1, IFITM3, IFT122, IFT54, IFT74, IFT80, IFT81, IFT88, IFTAP, IGF2BP3, IGFBP3, IGFBP5, IGFBPL1, IL13RA1, IL17RA, IL17RD, IL1R2, IL22, ILDR2, IPO4, IPO8,
IQCK, IQGAP1, IQUB, IRAK1BP1, IRS4, ISL1, ISLR2, ITGA2, ITGA5, ITGA6, ITGAV, ITGB1, ITIH6, ITPKB, ITPR1, ITPRIP, KANK2, KATNA1, KAZALD1, KCNJ2, KCTD18, KCTD9, KDELR1, KDR, KHNYN,
KIAA1217, KIF13A, KIF14, KIF24, KIF27, KLHDC8B, KMO, KREMEN1, KRT18, L3HYPDH, LAMA2, LAMB1, LAMC1, LAP3, LAPTM4A, LARP4, LARS2, LCA5, LEF1, LEPROT, LGMN, LHFPL2, LHFPL6, LHX2, LIMA1,
LMAN1, LMLN, LMX1A, LNX1, LOC102724023, LPP, LRATD2, LRIG3, LRRC42, LRRC51, LRRC9, LRRIQ1, LYSMD3, MAF, MAGT1, MAML2, MAN2A1, MAP3K1, MAP3K20, MAP3K8, MAP7D3, MAPKAPK2, MAVS, MBNL2, MBNL3,
MBOAT1, MCCC2, MCM3, MCUB, MDFIC, MDH1B, MDH2, MESD, MEST, METTL15, MFAP2, MGST1, MINDY1, MITF, MLEC, MLF1, MMP2, MMRN1, MMS22L, MOB1A, MOCOS, MORC4, MOV10, MPG, MPHOSPH9,
MPZL2, MRPS27, MS4A6A, MSI2, MSN, MSX1, MSX2, MYBL1, MYCBP, MYH9, MYL12A, MYO3B, MYO5B, MYO5C, NAALADL2, NAGA, NAGLU, NARS1, NCAPD3, NCSTN, NEBL, NEK7, NEK9, NELL2, NEUROG1,
NFE2L1, NFIA, NFRKB, NHERF1, NHSL1, NIBAN1, NID2, NOAZFP, NOG, NOL10, NOP14, NOTCH2, NOTCH2NLB, NOTCH3, NOX4, NPHP3, NQO1, NR3C2, NT5DC1, NTPCR, NUAK2, NUCB2, NUDT19, NUP37, NUP62CL,
OAF, OCLN, ODF2, OPN3, OSBPL3, OTUD7B, OTX1, OTX2, P2RX4, P3H2, PABPC1L, PALLD, PALS1, PARD3, PARM1, PARP1, PARP14, PARP4, PAWR, PAX6, PBLD, PCDHA6, PCDHGB4, PCK2, PCNX4,
PDCD4, PDIA3, PDIA4, PDIA6, PDLIM1, PDLIM5, PELI2, PGM2, PGR, PHACTR4, PHF10, PHTF1, PHYH, PHYKPL, PIGN, PIGU, PIK3C2A, PIM2, PIP5K1B, PIR, PKM, PKN3, PLAAT3, PLAC9, PLAGL1,
PLAGL2, PLCB3, PLCH1, PLEKHB1, PLEKHG1, PLEKHG3, PLEKHO2, PLK4, PLOD2, PLS3, PLTP, PMP22, PNPLA4, POFUT1, POGLUT3, POLR1A, POSTN, PPFIBP2, PPM1M, PPP2R1B, PRCP, PRDM12, PRKN, PRND, PROS1,
PRPS1L1, PRPS2, PRR13, PRSS23, PRTG, PRX, PSEN1, PSMA7, PTBP1, PTGES, PTGR1, PTGS1, PTPN13, PTPN21, PUS7, PYGL, PYGM, QTRT2, RAB11FIP1, RAB13, RAB34, RAB38, RAB7B, RAI14, RASSF3,
RASSF8, RASSF9, RBBP8, RBM20, RBM47, RCC2, RCN1, RDH10, REEP3, REST, RETSAT, RFT1, RFX3, RFX5, RGS5, RHOA, RHOBTB1, RHOH, RHPN2, RILPL2, RIN2, RIOX2, RIPK4, RNPEP, RORA,
RSPH6A, RSPO1, RSPO2, RSPO3, RWDD2B, RXRG, SATB2, SAXO6, SCAF11, SCGB1D1, SCPEP1, SDC2, SDC4, SDK2, SDSL, SEC23A, SEL1L3, SELENBP1, SELENON, SELENOP, SEPTIN10, SERINC5, SERPINA3, SERPING1, SERPINH1,
SERTAD3, SFRP2, SFTPA2, SFXN2, SH3BGRL2, SH3BP4, SHC1, SHMT1, SHROOM3, SIAE, SIN3A, SIX3, SIX4, SLC20A1, SLC20A2, SLC24A1, SLC25A13, SLC25A24, SLC2A4, SLC30A5, SLC30A8, SLC31A1, SLC39A14, SLC39A8, SLC44A1,
SLC66A3, SLC6A20, SLC71A2, SLC7A1, SLC7A11, SLC7A8, SLFN5, SLK, SMAD6, SMAD9, SMARCA1, SMARCD2, SMC4, SMCO4, SMOX, SNTB2, SNX1, SNX17, SNX24, SP8, SPARC, SPARCL1, SPART, SPATA13, SPATA6,
SPG11, SPICE1, SPRY1, SPTLC3, SPTSSA, SPTY2D1, SQOR, SRSF9, SRY, SSX2IP, ST20-MTHFS, ST3GAL1, ST6GALNAC3, STAG2, STC2, STIL, STK24, STK33, STK38L, STK39, STON1, STT3A, STT3B, STX18, SUCLG2,
SULF1, SULT1A1, SUMF1, SURF1, SWAP70, SYPL1, SYT10, SYTL4, TAB2, TAF1B, TAGLN, TAGLN2, TANC1, TBC1D1, TBC1D31, TBC1D8B, TBL1Y, TCF7L2, TCP11, TCTN3, TDRD3, TEAD1, TENM3, TFAP2C, TFG,
TFRC, TGDS, TGFBR2, TGFBR3, THBS3, THEMIS, THUMPD3, TIPARP, TJP1, TK2, TLCD1, TLN1, TM4SF1, TMBIM6, TMED4, TMEM107, TMEM109, TMEM116, TMEM132C, TMEM135, TMEM138, TMEM164, TMEM214, TMEM252, TMEM64,
TMEM67, TMEM80, TMOD3, TMPRSS5, TMTC3, TNFRSF11B, TNFRSF12A, TNFRSF19, TNNC1, TNS3, TOM1L1, TOR1AIP1, TOR3A, TP53BP2, TPBG, TRABD2B, TRAF3IP2, TRAM1, TRAM2, TRIM4, TRIM56, TRIM59, TRIP12, TRPM3, TRPS1,
TSPAN1, TSPAN33, TSPAN6, TTC12, TTC5, TTC8, TTLL10, TTLL4, TTR, TUBGCP5, TULP1, TWIST1, TXNDC5, TXNRD1, TYW2, TYW3, UBAC2, UBE3D, UBN1, UBXN4, UCP2, UGT2A3, ULBP2, ULK4, UNC119B,
UNC5B, UNC5C, UPK3BL1, USH2A, USO1, USP13, USP40, USP51, USP8, VAMP3, VANGL1, VEGFC, VPS35L, VSIG2, WARS1, WARS2, WASF2, WASHC5, WDR31, WDR35, WDR54, WDR73, WFDC3, WIPI1, WLS,
WNT1, WNT10B, WNT2B, WNT8B, WWC1, WWC2, WWOX, WWTR1, XIRP2, XPC, XRRA1, YAP1, YBX3, YME1L1, ZDHHC7, ZFP36L1, ZFP36L2, ZFYVE16, ZNF185, ZNF217, ZNF423, ZNF426, ZNF521, ZNF587B, ZNF718,
ZNF816, ZNRF3, ZRANB3

Study: GSE210682
